Spermidine
Homo sapiens, Enrichr library LINCS L1000 Chem Pert Consensus Sigs

Set type: genes differentially expressed after treatment with a drug or compound
Resource: https://maayanlab.cloud/sigcom-lincs/#/Download

Up-regulated or higher (245):
AAMDC ACTA1 ACTL6A ADA ADAMTS5 ADGRE5 AHCY AHSA1 AKAP12 ALCAM ALDH1A3 ALOX5 ANGPT2 ANO1 ANP32A APMAP APOBEC3B ARHGDIB ARMCX2 ARMCX3 ARMCX6 ASCL1 ATP8B1 B4GALT5 BCHE
BCL2A1 BDH2 BID BPGM C9 CAPN6 CBLB CBX6 CCL4 CCNB1IP1 CCND2 CCT2 CD163 CD74 CD9 CDC20 CDH15 CDH2 CDS2 CHCHD7 CHD7 CHI3L1 CHORDC1 CLIC4 CLPX
COPA COX7A1 CPNE1 CRK CST7 CYP4F3 DAAM1 DACH1 DCLRE1C DDX27 DDX3Y DDX43 DEFA5 DEFA6 DERL2 DFFB DLGAP4 DLGAP5 DPM1 DPT EFHD1 EFNB2 EIF1AY EIF2AK3 EIF4A1
EMX2 EPHA3 EREG ESM1 F2R FABP5 FBXL7 FBXO11 FBXW12 FCGRT FKBP11 FLNC FNBP1L FOXF1 FPGS FSD1 FTO FZD10 GALNT1 GALNT6 GEM GEMIN4 GINS1 GIT1 GNL3
GPR183 GPSM2 GYG1 GYPA HAL HAMP HAS1 HCLS1 HDGF HDHD5 HIBCH HIP1 HNRNPD HP HPS4 IFI27 IFITM2 IL33R ISG15 KCNJ2 KDM5D KLHL23 KRT19 KRT7 LACTB2
LAPTM5 LBH LCK LEPR LIPF LRRC2 LRRC40 LTBP1 LY6H MAGOH MCM7 MGAM MINK1 MIS12 MMRN1 MNAT1 MPPED2 MS4A3 MSX1 MTA1 MUC5AC MYB MYO5C NAE1 NAT1
NCBP3 NDEL1 NDRG3 NDUFA5 NES NINL NPEPL1 NPRL2 NSMAF NUP107 ODC1 OLFML2B OXTR PCNA PDCD4 PDLIM5 PIMREG PLAGL2 PLBD1 POFUT1 POLG POSTN PRKAR2B PRKCQ PSMB6
PTBP2 PTER PTGES PTGIS PTN PTPRE PWP1 RABAC1 RASSF2 RBBP8 REG1A REG3A RFC4 RFC5 RGCC RIC8B RIMS3 RND1 RNF167 RPS6KA2 RRS1 RUFY2 SCAND1 SCGB2A2 SEC23B
SEC61G SEMA5A SLC25A11 SLC35E3 SLCO4C1 SMURF2 SNRPB SNRPD1 SNRPG SOX11 SRGN SRSF6 SYNM SYT11 TACC1 TAF1D TCL1A TDG TKTL1 TM6SF1 TMEM100 TMEM14A TNFSF13 TOP2B TOX
TP53I11 TPM4 TRIM8 TSEN2 TSPAN12 TSPOAP1 TYROBP TYRP1 UCP2 VPREB1 VRK1 WDFY3 XCL1 XK YEATS4 YME1L1 YPEL1 ZNF160 ZNF232 ZNF721

Down-regulated or lower (246):
AIDA, CAST, COL10A1, SLC16A1, CHST2, NID1, CLTA, KLF5, ANOS1, ADAM28, ACTB, BHLHE41, ATP6V0C, SCARB2, CLEC16A, ROBO1, ABLIM1, ARHGEF3, SLC2A1, FOLR1, IPO13, HDAC9, UBQLN2, LAMB1, PRKD3,
HSD17B2, TSPAN4, MELK, BTG3, DHCR24, CST1, IL13RA2, LGALS2, PDXDC1, ARHGAP29, RHOBTB3, CXCR4, C3, SNAI2, PRNP, PALLD, ITPRID2, LPIN1, TPSAB1, PTP4A1, CAPN2, ASPH, CCL19, SELENOW, PBX3,
BEX1, PSAT1, RTN1, SERPINE2, CDC50A, P2RX5, RELB, MRPS34, EFNA1, MAP7, NCK1, NREP, LPAR6, GNAL, TXN, TRIM14, EVL, RBM34, PAQR4, S100A10, VLDLR, TTR, SUPV3L1, SMYD3, SFTPA2,
ETV5, SOX9, WNT5A, CHGB, COL5A2, CCP110, NUPR1, CA2, PCOLCE, PRKCA, UBE2I, TM2D1, ALOX15B, RAB9A, PPL, GDE1, SPINK2, ECI1, TOB1, NBPF10, TSPAN7, TWIST1, ARHGAP5, LCP1, ZNF586,
TM9SF3, HLA-DOB, SERPINA5, NEFH, LIMA1, TPD52L1, UTRN, CD44, IL6ST, SNX13, LMBRD1, GSTM3, MTUS1, GPX4, IL2RG, PLS3, PLK1, MLLT3, GPM6B, GPC3, PSAP, STUB1, ASS1, SERINC1, CLU,
ALDH9A1, NDRG1, CCNG1, FCER1A, SUV39H1, IGSF3, NHERF1, CELSR1, SPRED2, NPY1R, SMC1A, KRT17, SPRY1, PRPH, TGFBI, PTPN3, CEACAM5, ITPR3, SLC20A1, MYRF, DAZAP2, AIM2, PTGDS, EPS8, HOXB2,
PHLDA2, NDFIP1, NELL2, SHC1, SERINC5, TXNIP, SPRY2, CADM1, NID2, SFRP1, CPA3, MAP3K5, ACO2, SNRNP25, C4BPA, BFAR, CRYBG1, ADM, SLC6A15, ANKRD10, PDGFC, FTH1, RNF128, OAS3, SHB,
POLR3K, PLXNC1, IKZF1, TSPYL1, CLEC2B, TSC2, GNS, COLEC12, LAPTM4B, QPCT, RHOH, TDO2, CD164, CCL20, SDC2, SERPINA1, CDC42EP4, ITGB6, CXCL13, APLP2, ITM2B, CEACAM7, IFNGR1, GGT1, TPSB2,
COL11A1, HACD2, EML4, HOXB6, DNAJA3, FMR1, SDC4, APOH, TMEM158, CDCP1, PTPRM, NVL, IL1RAP, PEX6, PLAAT4, RHBDF1, LIMCH1, TENT5A, RNF144A, SCG2, FN1, FGFR3, OLFML2A, PAM16, GNG12,
ADCY9, GAS7, CASP10, GCNT3, SLC35G2, RNASE6, PIEZO2, WFDC1, TSPAN8, MALL, NUAK1, BTBD3, IRS2, LOX, VTN, HSPB8, ANXA2, IRF6, PDK1, CD37, CH25H
